Organism: Homo sapiens
Source: Harmonizome dataset CMAP Signatures of Differentially Expressed Genes for Small Molecules
Set type: small molecule perturbation
Association: gene-small molecule associations by differential expression of gene following small molecule perturbation
Measurement: gene expression by microarray

Increased expression (100):
HIRA IKBKB SPG21 LMF1 SMG5 IFITM1 ADAM17 SMPD1 FEM1C DNAJB9 PROCR FBXL15 GNG4 SLC1A4 CGA FOXN3 RNPEPL1 PACS1 GRB10 ITGAX ZNF783 POFUT1 SERPINA1 ZNF839 CES2
SEMA4A TADA3 MFAP3L LRRC15 DCAF7 SH3BP2 SMG7 IFT54 OGFOD2 ARHGEF1 BLTP3B FH SMAD4 NOD1 CROCC ZNF318 SLC35C1 FBXO46 NPFFR1 FERMT1 LAT2 GPER1 GUSBP3 RUSC2 RECQL5
MC3R SLC25A40 CDH8 MED25 IRF1 LUZP4 LRIG1 TAP1 INPP5K AKAP7 COBLL1 SLC17A5 MAPK14 SFI1 GOSR2 PIN4 CCDC186 IL1R1 AP1S2 EPN2 CBX8 LIN7A DHX35 ZNF639 KLHL24
RPL7 ZNF292 KRAS REPS1 ZCCHC24 UFSP2 NFKBIB BCL9 IFT38 AR HOXC10 MID1 ERP44 SIX2 ANKRD12 ISG20 PPM1F ADAM8 HLA-DQB1 CAPN9 HRK TGFB1I1 KRIT1 UBOX5 RABEP2

Decreased expression (96):
- AIDA (axin interactor, dorsalization associated)
- ALG12 (ALG12 alpha-1,6-mannosyltransferase)
- APOLD1 (apolipoprotein L domain containing 1)
- BIRC7 (baculoviral IAP repeat containing 7)
- BRIP1 (BRCA1 interacting DNA helicase 1)
- C9orf40 (chromosome 9 open reading frame 40)
- CAPN15 (calpain 15)
- CCDC121 (coiled-coil domain containing 121)
- CCDC85C (coiled-coil domain containing 85C)
- CDC42EP1 (CDC42 effector protein 1)
- CIDEB (cell death inducing DFFA like effector b)
- CLDN7 (claudin 7)
- CYBA (cytochrome b-245 alpha chain)
- CYP2J2 (cytochrome P450 family 2 subfamily J member 2)
- DAPP1 (dual adaptor of phosphotyrosine and 3-phosphoinositides 1)
- DHX57 (DExH-box helicase 57)
- DIXDC1 (DIX domain containing 1)
- DNAAF11 (dynein axonemal assembly factor 11)
- EDC3 (enhancer of mRNA decapping 3)
- EIF2S3 (eukaryotic translation initiation factor 2 subunit gamma)
- F2R (coagulation factor II thrombin receptor)
- FKBP10 (FKBP prolyl isomerase 10)
- GABPA (GA binding protein transcription factor subunit alpha)
- GCNT1 (glucosaminyl (N-acetyl) transferase 1)
- GLS2 (glutaminase 2)
- GMEB1 (glucocorticoid modulatory element binding protein 1)
- H1-0 (H1.0 linker histone)
- H1-3 (H1.3 linker histone, cluster member)
- HP1BP3 (heterochromatin protein 1 binding protein 3)
- IFT56 (intraflagellar transport 56)
- IKZF5 (IKAROS family zinc finger 5)
- IREB2 (iron responsive element binding protein 2)
- KDELR1 (KDEL endoplasmic reticulum protein retention receptor 1)
- LCP1 (lymphocyte cytosolic protein 1)
- LRP6 (LDL receptor related protein 6)
- MAGEF1 (MAGE family member F1)
- MAMLD1 (mastermind like domain containing 1)
- MAP3K20 (mitogen-activated protein kinase kinase kinase 20)
- MGAT4B (alpha-1,3-mannosyl-glycoprotein 4-beta-N-acetylglucosaminyltransferase B)
- MPDU1 (mannose-P-dolichol utilization defect 1)
- NPM3 (nucleophosmin/nucleoplasmin 3)
- NPY5R (neuropeptide Y receptor Y5)
- NR1D2 (nuclear receptor subfamily 1 group D member 2)
- NR1H3 (nuclear receptor subfamily 1 group H member 3)
- NT5DC3 (5'-nucleotidase domain containing 3)
- NXF2 (nuclear RNA export factor 2)
- P2RY2 (purinergic receptor P2Y2)
- PADI1 (peptidyl arginine deiminase 1)
- PARPBP (PARP1 binding protein)
- PDE8B (phosphodiesterase 8B)
- PDK4 (pyruvate dehydrogenase kinase 4)
- PDP1 (pyruvate dehydrogenase phosphatase catalytic subunit 1)
- PEAK1 (pseudopodium enriched atypical kinase 1)
- PGM1 (phosphoglucomutase 1)
- PLPP2 (phospholipid phosphatase 2)
- PPIP5K1 (diphosphoinositol pentakisphosphate kinase 1)
- PSMC3 (proteasome 26S subunit, ATPase 3)
- PTPRU (protein tyrosine phosphatase receptor type U)
- RAB3IL1 (RAB3A interacting protein like 1)
- RAB5C (RAB5C, member RAS oncogene family)
- RAC3 (Rac family small GTPase 3)
- RASA2 (RAS p21 protein activator 2)
- RBM41 (RNA binding motif protein 41)
- RNASEL (ribonuclease L)
- RNF146 (ring finger protein 146)
- RNF170 (ring finger protein 170)
- RNF19A (ring finger protein 19A, RBR E3 ubiquitin protein ligase)
- RNF2 (ring finger protein 2)
- RPS4Y1 (ribosomal protein S4 Y-linked 1)
- RSPH14 (radial spoke head 14 homolog)
- SGCG (sarcoglycan gamma)
- SH2B3 (SH2B adaptor protein 3)
- SH3GLB2 (SH3 domain containing GRB2 like, endophilin B2)
- SKA1 (spindle and kinetochore associated complex subunit 1)
- SLC12A6 (solute carrier family 12 member 6)
- SLC35H1 (solute carrier family 35 member H1)
- SLC41A3 (solute carrier family 41 member 3)
- SMG9 (SMG9 nonsense mediated mRNA decay factor)
- SYNE3 (spectrin repeat containing nuclear envelope family member 3)
- TAF15 (TATA-box binding protein associated factor 15)
- TBL1XR1 (TBL1X/Y related 1)
- TCTA (T cell leukemia translocation altered)
- TDRD12 (tudor domain containing 12)
- TH (tyrosine hydroxylase)
- TMEM242 (transmembrane protein 242)
- TRAF6 (TNF receptor associated factor 6)
- TRAIP (TRAF interacting protein)
- TTPAL (alpha tocopherol transfer protein like)
- UBE2NL (ubiquitin conjugating enzyme E2 N like (gene/pseudogene))
- WDR25 (WD repeat domain 25)
- WDR62 (WD repeat domain 62)
- ZBTB38 (zinc finger and BTB domain containing 38)
- ZKSCAN3 (zinc finger with KRAB and SCAN domains 3)
- ZNF204P (zinc finger protein 204, pseudogene)
- ZNF205 (zinc finger protein 205)
- ZNF253 (zinc finger protein 253)

Gene list: PHA-00767505E-6550
